Organism: Homo sapiens
Source: Enrichr library HDSigDB Human 2021
Set type: gene signatures collected for Huntington's disease research
Resource: https://www.hdinhd.org/

Genes (275):
ABHD12B ABHD3 ACAD11 ACAT2 ACER2 ACSL3 ACSL6 ACSS2 ACTL10 ADAMTSL5 ADARB1 ADRA1D ADRB1 AHCYL1 AIFM3 AKAIN1 ALDH1A1 ALDOC ANKRD29 ANO1 APPL2 AQP4 ARC ARHGAP29 ARRDC3
ARSG ASCL4 ASPA ASPNAT ATP1A2 ATP1B2 ATP2A3 ATP8B1 BAALC BHLHE40 BHLHE41 BIN1 BRSK1 BTBD16 BUB1B CA2 CASQ2 CAT CCDC152 CCP110 CD300E CDC42EP2 CDCA7L CDK16 CDK19
CERK CHI3L1 CLCA4 CLDN11 CORO2B CPE CPLX1 CPNE4 CPNE9 CSRP1 CYP4F11 CYP4F12 CYP4F2 CYP4F3 CYTIP DAPK2 DESI1 DHCR7 DLL4 DMP1 DUSP1 DUSP7 E2F1 EFHD1 EIF5A2
ELMO1 EPHA8 ERBB3 ERBIN ERG ESRRB ESRRG ETNPPL FA2H FADS1 FADS2 FAM163A FAM53B FBXW12 FERMT2 FGF9 FGFR2 FHDC1 FLT3 FNBP1 FRMD8 FRMD8P1 FSTL1 FTH1 FZD10
FZD10-AS1 FZD6 GAB1 GABBR1 GATM GHITM GIMAP6 GJA1 GJC3 GLUL GNA12 GPAT2 GPR37 GPRC5B GRIN2C GRM3 HAPLN2 HAPLN4 HHATL HS3ST1 HSD11B1 IGSF9B IL1RAP IL33 INPP5J
INSIG1 IRX1 ITGA7 KASH5 KCNA1 KCNAB2 KCNAB3 KCNC3 KCNE4 KCNG4 KCNIP3 KCNJ10 KCNK13 KCNN1 KCTD3 KIAA0930 KIF13B KIF1C KLK6 LGI4 LHFPL3 LITAF LRIG1 LSP1 LY6G6F
LYNX1 LYNX1-SLURP2 MAL MAP6D1 MBP MCAM MME MOBP MPP7 MYH6 MYOC MYORG NATD1 NCS1 NDRG1 NDRG2 NEAT1 NECAB3 NECTIN4 NEFH NEFM NPR1 NRIP3 OGDHL OSBPL1A
P2RX5 PACS2 PADI1 PADI2 PCP4 PCP4L1 PDE8A PDLIM2 PECAM1 PEX5L PHLPP1 PIGA PIP4K2A PITPNA PITPNC1 PKD2L1 PLA2G7 PLCL1 PLEKHD1 PLEKHH1 PLLP PLP1 PLPP3 PLS1 PMP22
PPP1R16B PRR18 PYGM QDPR QKI RAB37 RASGRP3 RASSF2 RCBTB1 RETSAT RGS6 RHOG RIMKLA RSRC1 S100A9 S1PR1 SACK1D SCD SCN4B SCRT1 SEMA7A SEPTIN7 SERPINB1 SERPIND1 SFXN5
SHANK3 SHTN1 SLAIN1 SLC16A1 SLC20A1 SLC24A2 SLC35E2A SLC35E2B SLC38A2 SLC38A8 SLC6A11 SLC6A8 SLC6A9 SMAD7 SMPX SNAP25 SPARCL1 SPX ST6GALNAC3 SYT6 SYT9 TAFA3 TF TMBIM1 TMC7
TMEM25 TMEM63A TMOD1 TNFAIP2 TNFAIP6 TNNT1 TPM2 TPRKB TRIM36 TRIM59 TSPAN11 TSPAN2 TSPAN9 TTYH1 TTYH2 TYRO3 UGT8 UNC5B VAMP1 VAV2 VAV3 VEGFA VWA1 YPEL2 ZNF385A

Set: Down-regulated Genes In Hypothalamus/Thalamus Of HD Q175 Mice PMID26900923
Study: PMID:26900923
